BRD-K49865102_PD-0325901_HCC515_24_h_3.33_um
Homo sapiens, Harmonizome dataset LINCS L1000 CMAP Signatures of Differentially Expressed Genes for Small Molecules

Set type: small molecule perturbation
Association: gene-small molecule associations by differential expression of gene following small molecule perturbation
Measurement: gene expression by L1000 assay

Increased expression (322):
1060P11.3, AAMDC, ABAT, ABHD4, ACKR3, ACP3, ACSL1, ADD3, ADRB2, AGR2, AGT, AKR1C1, AKR1C2, AKR1C3, ALCAM, ALDH1A1, ALDH2, ALDH3A1, ALDH3A2, AMACR, AMDHD2, ANXA4, ARHGAP29, ARL6IP5, ARMCX1,
ARMCX3, ARMCX6, ATP2B4, ATP6V0E1, B4GALT1, BAMBI, BECN1, BLVRA, BLVRB, BNIP3, BNIP3L, BPIFA1, BST2, C3, C5, CA12, CAPN1, CASK, CASP7, CAT, CCN3, CD24, CDH1, CDKN1B, CDKN1C,
CEBPD, CELF2, CETN2, CFB, CFI, CLGN, CLNS1A, COBLL1, COL1A1, COL4A5, COL5A1, CP, CPD, CRYAB, CSTA, CSTB, CTBP2, CTNNA1, CTSA, CXCL5, CYB5A, CYP1A1, CYP4B1, DAB2, DDC,
DDR1, DEFB1, DHCR24, DHRS7, DNAJB2, DNAJB9, DNAJC12, DNAJC15, DPP4, DSP, DUSP1, DYNLRB1, E2F2, EFNA1, EGFL6, EIF2AK3, ELOVL5, EML3, EMP2, ENPP2, EPHX1, ERBB2, F13A1, FADS3, FAM114A1,
FARP1, FASN, FBLN1, FBN2, FGA, FGB, FGG, FGL1, FHL1, FLRT3, FOSL2, FXYD2, FXYD3, GAB2, GABARAPL1, GALNT14, GATA2, GATM, GC, GJA1, GLOD4, GLUL, GNAS, GOLPH3, GPX2,
GRB14, GSN, GSTA1, GSTM3, H1-0, H1-2, H2AC6, H2BC12, H2BC12L, H2BC5, HAB1, HBB, HCFC1R1, HERC6, HERPUD1, HEY1, HGD, HLA-DQA1, HLA-DRB1, HMGCR, HMGCS1, HMOX1, HP, HSP90B1, HSPB1,
HSPB8, HTATIP2, IDH1, IDI1, IFIT1, IGFBP2, IL1B, INHBB, IRF9, JUP, KDM3A, KRT5, LAMP2, LBP, LCN2, LDOC1, LEF1, LEPROT, LGALS8, LTF, LXN, MAF, MAGED2, MAPT, ME1,
MGST3, MME, MSLN, MSMB, MSMO1, MTSS1, MUC1, MVP, MXI1, MXRA5, MYL9, MYLIP, NAT1, NDRG1, NDRG3, NEAT1, NEBL, NEFH, NEU1, NFIL3, NNMT, NOTCH1, NPC2, NR3C1, NUPR1,
NXN, OLFML2B, OPTN, P4HA1, P4HA2, PAPSS2, PBLD, PBXIP1, PCP4, PDGFD, PDZD2, PDZK1IP1, PECR, PENK, PERP, PGGHG, PHACTR2, PIEZO2, PIK3R1, PIK3R3, PIR, PKP2, PLAAT3, PLCB1, PLEK,
PLIN2, PLPP1, PLSCR3, PON2, PPL, PROM1, PRSS23, PRUNE1, PTGER3, PXDN, QPRT, RAB6A, RARRES1, RBM15B, RCAN1, REEP1, RETREG1, RHOB, RHOQ, RIT1, RPS4Y1, S100A10, S100A14, S100A8, S100A9,
SAT1, SC5D, SCARB1, SCD, SCGB1A1, SCN3A, SCNN1A, SEC31A, SEL1L3, SELENBP1, SERINC5, SERPINA1, SERPINA3, SERPINF1, SFN, SGMS1, SH3BGR, SH3YL1, SLC15A2, SLC1A1, SLC2A10, SLC34A2, SLPI, SMPDL3A, SNCA,
SORD, SPAG4, SPINK1, SPINT1, SPON2, SQLE, SRC, STAB1, STOM, SULF1, SYBU, SYNE2, SYT1, TACSTD2, TGFBI, THSD7A, TLR4, TM7SF2, TMEM59, TNFSF10, TNNC1, TOX3, TPM2, TPP1, TRIM16,
TRIM29, TSC22D1, TSPAN13, TTC39A, TYMP, UBXN4, UCHL1, UCP2, UGDH, USP6NL, VAMP1, VAT1, VAV3, VPS13C, VTCN1, WDTC1, WFDC2, WFS1, WIPI1, XBP1, YPEL5, ZNF91

Decreased expression (344):
HTRA1, PCNA, CCND1, ORC1, ZNF721, PTX3, ORC6, IGHM, WARS1, CHIC2, IGL, HMGA2, DKK1, MARCKS, SLC24A3, HNRNPL, PDE4B, UBE2G2, NOLC1, PLEKHJ1, DSCC1, CDC7, PLK1, CDC6, EGR2,
RFC4, GALNT6, ISOC1, TMEM158, PTGDS, HMGB2, TYMS, PSPH, LIG1, DNAJC9, FRZB, SPRY4, VRK1, CENPN, SLC25A15, SLC26A2, RAD51AP1, TMX1, NET1, CDT1, FERMT1, SERPINE2, EXO1, ZFPM2, MACF1,
MCM5, PTPRZ1, HLA-DQB1, AURKA, CKS2, MSH6, ZWINT, FGF13, PMP22, RTN1, GEM, CCNB2, FOSL1, NT5E, C6orf62, GAL, TGFBR2, MCM10, CYP27B1, DKK3, MGP, POLE2, KIF18B, PBK, TOP2A,
CCNA2, MYBL2, MAFF, PLAU, FOXM1, PSRC1, CSRP1, CXCL9, NEIL3, PRG2, TK1, POSTN, NFIB, CCNF, CDC25A, ABHD6, EZH2, CDC20, KIF4A, DUT, NEMP1, UNG, DUSP4, CXCL14, MCM4,
GTSE1, ARHGDIA, RRM2, PRKDC, NCAPH, TMEM97, RAD51C, SSRP1, PADI2, NOP56, VCAN, CENPU, PHKA1, MELK, MSH2, CENPA, DBF4, MPO, IER2, ETV5, RRP12, KIF15, FGFR3, GINS4, CPE,
SORL1, HMGCS2, ARMCX2, HAT1, CDCA8, G0S2, PEG3, HELLS, IER3, MKI67, USP1, SUV39H1, GINS1, PLEKHB2, RFC5, PRSS3, MGLL, ETV4, PCLAF, CDC42, HMGB1, MYC, GMNN, DTL, BDH1,
CEP55, UBE2S, DUSP6, MCM6, YKT6, AKR1B10, BPHL, SATB2, PDLIM4, AURKB, IKZF1, CCL2, DUSP2, LMO4, UAP1, C1QBP, AZGP1, COMP, KIF20A, SFRP1, CLC, TACC3, CDK1, ECT2, AUNIP,
CCDC85B, FANCI, RFC3, WEE1, CENPE, TFDP1, CXCL11, KIF14, SLC20A1, CYTL1, FST, TIAM1, POLD1, PPARG, FABP5, FBP1, TENT5A, DLGAP5, CXCL8, EPHA2, OLFM1, HMGA1, ETV1, MCM7, RAD51,
HEPH, KCTD12, F2RL1, CRABP1, APOBEC3B, HHEX, JADE2, SLC43A3, SPRY2, RAD21, HSD17B2, ZNF395, PLPBP, TPX2, TRIP13, CHI3L1, NPTX1, ITM2A, ATAD2, FEN1, EPCAM, MYBL1, H2BC8, RAB20, FANCG,
SRSF6, PUS7, NRN1, PRIM1, TIMELESS, ESPL1, SPRED2, SRPX2, NCAPG2, FXYD6, ITPKB, KIF11, TFAP2A, SEMA3C, BIRC5, RAP1GAP, ENPP1, MCM2, C7, HJURP, BUB1B, DHFR, NCAM1, AKT3, MT1E,
HOPX, FJX1, NUDT11, NDC80, LPAR1, RNF138, AK4, IL13RA2, GINS2, LAMP5, NIBAN1, PLAC8, UPP1, CDCA4, DLC1, MTHFD2, BRCA1, TMPO, ANXA1, PRNP, DUSP5, TSPAN4, RANBP1, EIF4A1, NCAPG,
SMC2, PTPRN2, SYNCRIP, TM4SF1, SLCO4A1, COL10A1, PPAT, PAICS, FKBP14, PLAT, H2AX, CD83, BARD1, PHLDA2, CDK4, BUB1, NPAS2, GNG11, RRM1, LMO3, DLK1, PDLIM1, ENC1, FKSG49, EIF5,
CXCR4, NETO2, IPO13, HK2, CHST2, ASF1B, UBR7, SPRR3, SNAI2, RGS5, RIOX2, PHLDA1, CTNNAL1, MTHFD1, CENPF, SRSF2, SPC25, SOX9, RACGAP1, PRPF4, LMNB1, GUSBP3, RHOBTB3, NELL2, RFC2,
IGFBP5, H4C3, EIF4EBP1, EIF5A, TNC, PRKACB, PDGFRA, NAV3, DUSP7, CTPS1, STX1A, ASPM, DNMT1, MCM3, MMP12, HBEGF, MAD2L1, PDLIM3, CDC45
